Perturbed factor: REST (DataSet_01_136)
Organism: Homo sapiens
Source: KnockTF
Method: differential expression after knockdown or knockout of a transcription factor or cofactor; direction is not given

Most changed genes, in the source's order (500):
CNGA3, SCG2, GDAP1, CELSR3, CHGB, DISP2, SCN3B, SCG3, TSPAN13, AP3B2, VGF, MANEAL, CPLX1, REST, PPM1E, KCNK3, STMN3, GPR19, ATL1, UNC13A, RTN2, STMN2, SYT14, NPPB, PEX5L,
BSN, RELL2, CEP15, SYT4, INA, PGBD5, PLCXD3, P2RX5, GOLGA7B, SNAP25, TMEM121B, PRUNE2, ELOVL2, TMEM198, ELAVL2, FBXL16, PSMB9, PHF14, RGS7, LRP11, RUNDC3A, GUCY1A2, DRAM1, ENOX1, PAQR4,
PCSK1, RNF13, L1CAM, HAUS7, PIGH, GPS2, PENK, LEMD1, VIP, TMEM170B, EFCAB7, HMCN1, PPP1R13L, OLFM1, LMNB1, RELN, OTUD6B, RBM7, AGPAT5, LOC401052, ZSWIM5, FBLL1, NEFH, SPIRE2, TMEM71,
INSM2, MGAM, GRIK4, RAB8B, PTPRZ1, FOXI1, TNFRSF14, SARM1, SPNS2, SLC36A4, RBM11, CD3D, QSOX2, PNMA2, ECSIT, CALHM3, HS3ST2, LIN7B, F3, CDK5R1, DHRS3, TMEM31, SLC22A13, UBE2E3, AURKC,
DDX11L2, ABCC2, KCNC1, ARHGAP18, RGS17, MAP3K9, SST, LOXHD1, PTHLH, PLEKHH1, HCLS1, SCNN1D, P2RX3, TAGLN3, FXYD4, CCDC68, C6orf47, SPRR2B, CYB5B, TNFSF15, F7, GOLGA5, GDAP1L1, IL32, ST6GALNAC3,
OGN, LAMP3, ADRA2A, LIPA, FKRP, WDR17, LRRC2, ADM, GLIS1, SLC68A1, MIR34A, MATCAP1, LCT, TAS2R4, PBX4, RASA2, FUT2, PLA1A, POU5F2, OXT, DHX58, SEL1L2, KREMEN2, TEKT2, OR2A4,
KRTAP5-2, STEAP1, SEMA3A, ICAM1, CDCA2, KCNN4, ATP6V1B2, TET1, TMEM131L, MAPK11, C11orf86, SIPA1, AIRE, PEAR1, CORO1A, PLA2G4C, NUDT9P1, CHRNB4, C1orf87, INHBE, ODAD3, GNAZ, TMEM43, DACT3, HHAT,
ANKRD46, MAPK8IP2, ANKRD6, POPDC1, FAM110A, CYTIP, ZBP1, GPAT3, SP6, ONECUT3, PUS3, ZNF615, CEBPE, SLC39A6, TG, KCNS3, VCAM1, SLC26A9, TTLL11, ZNF23, CDK6, SOX18, PLAAT4, NNMT, LMX1A,
ZNF43, WFDC12, SLITRK1, SOST, HTR1F, MALAT1, HBZ, MCEE, NDP, NEU2, IPCEF1, GPR37, NIPAL4, GNMT, CDNF, PCSK1N, BIRC3, EGR2, SCNN1B, MTMR6, KRT36, PLPP2, CA11, DMRTA2, KYNU,
DDX1, ZMYND12, TMEM125, HSD17B2, LOC375196, DQX1, DEF6, ANKRD33, HMX2, FIBCD1, TTC19, RTN4R, HCN3, PPM1L, IL7R, PPFIA4, SFXN1, FZD6, ICAM5, CDX2, DHDH, RPS27L, NEURL1B, SLC7A10, LRRC45,
CXCL5, KRT85, ZNF549, CYTL1, COL23A1, FZD3, SPAG9, BDKRB1, CSNK1A1P1, PSRC1, NKPD1, ADGRG7, PRR19, INSYN2A, RPRM, ZGLP1, SCARNA15, SLC9A2, TTC39B, FNDC7, FMO1, PCDHA10, STARD3NL, KCND2, WT1-AS,
SLC16A1, RRAS2, RTP4, BNIPL, BCL2A1, ZFP92, IL1B, MYEOV, CCRL2, MAD2L1BP, FOXR1, CIMIP2B, EPHA5, SLC17A6, TNFRSF17, GML, ARHGAP32, CDH9, CACNA2D2, ZG16, DIRAS1, SERPINB4, SIX4, POU4F2, PRRT2,
GPR15LG, LOC100128554, IL4I1, STAM2, SEMA3G, KRT6A, RRN3P3, MIGA1, TMEM217, BATF2, SLC7A14, BCL9, SSTR5, EVI5, MBNL1, SLC13A4, DTL, P2RX7, PYGM, CA3, LTB4R2, XTBD1, ST20-AS1, PDE2A, OLFML2B,
CHRM5, SAMD13, CREG2, LRP4, LEPR, GUSBP1, TMEM145, TAS2R39, ETNK2, SELP, TMEM212, ZFP57, ALDH1A1, GNPAT, AFP, TAB1, CDK5, SAMD9, FBXL15, CPS1, FAAP24, C16orf86, ATP6V0A1, CRYAA, GOLT1A,
GSG1L, IGFL1, ZNF114, LMO2, COLEC10, PYDC1, FAM241B, TBX21, LCP1, SPRY2, ARSL, PHYHIPL, ABHD2, GMFG, ZNF267, IQUB, BET1, YRDC, FGF3, LRFN1, STOML3, DEPDC1B, FZD10, NAGS, KCNK5,
CPNE5, GJB6, RGL4, INCENP, CTSW, FUT1, CFAP47, ABTB3, PRG4, TGFBR3, M6PR, CYP1B1, A1BG-AS1, TBXT, ARSJ, CHRNG, PYCR3, RASSF5, OR51M1, SEC11C, KIF14, ALDH1A2, COX6B2, ZNF559, EGOT,
AQP9, HMGB2, PCDH19, WDFY1, KLK14, MYH2, SALL2, RELB, KLHL26, HOXA4, TMTC1, FBXL2, PNOC, TMEM268, ALDH8A1, HMG20A, ANXA1, TTLL13, DEFB123, GKN1, HAVCR1, GNG4, MIR4296, IFNK, APLP1,
SNORA78, STARD9, COL5A3, MAPK8IP1, TFF3, TTLL6, REN, EPOP, E2F7, CELA3A, GPR160, NEK10, LOC285627, CLEC10A, CCDC142, CA9, POM121, RNF215, CAMK2N2, GCK, MAP3K21, USP37, C4orf17, TMOD2, PCSK4,
WDR93, SPINK1, PARP9, RNF166, ZNF655, SGIP1, CMAS, FAM167A-AS1, CPA2, SLCO1B1, LYSMD2, GPR32, SLC25A13, CLDN1, SPINT2, CRB2, CAPN11, REEP6, LHX5, PEBP4, NOC4L, GEMIN5, VSTM1, CHST8, RNF4,
POPDC3, CDK2, SPACDR, HOXC9, C22orf46P, HAO1, RPLP2, LHPP, ANKRD52, TMPRSS11E, HINT3, RNF20, LENG8, RBM39, SUSD6, OLIG1, PRMT3, ABI3BP, LOC728024, CRX, TMEM151A, CNRIP1, ANKRD34C, DIABLO, IVL
